Gene set: Tetracycline (hydrochloride)_LOX-IMVI
Species: Homo sapiens
Database: Harmonizome dataset Tahoe Therapeutics Tahoe 100M Perturbation Atlas
Description: Tetracycline (hydrochloride) perturbation in LOX-IMVI cell line (Tahoe Therapeutics)
Set type: drug perturbation
Association: gene-drug perturbation associations by differential expression of gene following drug perturbation
Measurement: gene expression by RNA-seq

Increased expression (100):
- FTL (ferritin light chain)
- CD109 (CD109 molecule)
- RPS3 (ribosomal protein S3)
- GBE1 (1,4-alpha-glucan branching enzyme 1)
- GPC6 (glypican 6)
- MT2A (metallothionein 2A)
- RPS12 (ribosomal protein S12)
- ELL2 (elongation factor for RNA polymerase II 2)
- TMSB10 (thymosin beta 10)
- ALCAM (activated leukocyte cell adhesion molecule)
- TANC2 (tetratricopeptide repeat, ankyrin repeat and coiled-coil containing 2)
- RUNX1 (RUNX family transcription factor 1)
- MXI1 (MAX interactor 1, dimerization protein)
- P4HA1 (prolyl 4-hydroxylase subunit alpha 1)
- ZNF292 (zinc finger protein 292)
- TOP2A (DNA topoisomerase II alpha)
- MMP12 (matrix metallopeptidase 12)
- LDHA (lactate dehydrogenase A)
- SERPINE1 (serpin family E member 1)
- RPL36 (ribosomal protein L36)
- RPL13A (ribosomal protein L13a)
- NLGN1 (neuroligin 1)
- PLOD2 (procollagen-lysine,2-oxoglutarate 5-dioxygenase 2)
- RPS17 (ribosomal protein S17)
- NRP2 (neuropilin 2)
- KLF6 (KLF transcription factor 6)
- STAT1 (signal transducer and activator of transcription 1)
- RPLP0 (ribosomal protein lateral stalk subunit P0)
- RPL17-C18orf32 (RPL17-C18orf32 readthrough)
- DPYD (dihydropyrimidine dehydrogenase)
- ESYT2 (extended synaptotagmin 2)
- MALT1 (MALT1 paracaspase)
- RPLP2 (ribosomal protein lateral stalk subunit P2)
- TMPRSS15 (transmembrane serine protease 15)
- DDIT4 (DNA damage inducible transcript 4)
- RPL21 (ribosomal protein L21)
- LIMCH1 (LIM and calponin homology domains 1)
- MYOF (myoferlin)
- RPL7 (ribosomal protein L7)
- TRIO (trio Rho guanine nucleotide exchange factor)
- PHF21A (PHD finger protein 21A)
- KLF7 (KLF transcription factor 7)
- HILPDA (hypoxia inducible lipid droplet associated)
- PRELID2 (PRELI domain containing 2)
- PLIN2 (perilipin 2)
- YWHAZ (tyrosine 3-monooxygenase/tryptophan 5-monooxygenase activation protein zeta)
- ROBO1 (roundabout guidance receptor 1)
- EGLN1 (egl-9 family hypoxia inducible factor 1)
- TBC1D5 (TBC1 domain family member 5)
- FNDC3B (fibronectin type III domain containing 3B)
- FLNA (filamin A)
- TXNIP (thioredoxin interacting protein)
- CDK19 (cyclin dependent kinase 19)
- ADGRB3 (adhesion G protein-coupled receptor B3)
- SMAD3 (SMAD family member 3)
- CAV1 (caveolin 1)
- EYA1 (EYA transcriptional coactivator and phosphatase 1)
- VEZT (vezatin, adherens junctions transmembrane protein)
- SERINC1 (serine incorporator 1)
- BNC2 (basonuclin zinc finger protein 2)
- DIAPH3 (diaphanous related formin 3)
- MBNL1 (muscleblind like splicing regulator 1)
- RPL12 (ribosomal protein L12)
- MDM2 (MDM2 proto-oncogene)
- TM4SF19 (transmembrane 4 L six family member 19)
- RPS7 (ribosomal protein S7)
- MAGI2 (membrane associated guanylate kinase, WW and PDZ domain containing 2)
- BRWD3 (bromodomain and WD repeat domain containing 3)
- NDRG1 (N-myc downstream regulated 1)
- BDNF (brain derived neurotrophic factor)
- MEIS2 (Meis homeobox 2)
- RPL18 (ribosomal protein L18)
- ARID1A (AT-rich interaction domain 1A)
- PAX3 (paired box 3)
- RPS2 (ribosomal protein S2)
- SPTBN1 (spectrin beta, non-erythrocytic 1)
- NALF1 (NALCN channel auxiliary factor 1)
- ANXA2 (annexin A2)
- RPL37A (ribosomal protein L37a)
- NFAT5 (nuclear factor of activated T cells 5)
- REV3L (REV3 like, DNA directed polymerase zeta catalytic subunit)
- KCMF1 (potassium channel modulatory factor 1)
- PTMA (prothymosin alpha)
- ITSN2 (intersectin 2)
- PLEKHA5 (pleckstrin homology domain containing A5)
- FTH1 (ferritin heavy chain 1)
- BABAM2 (BRISC and BRCA1 A complex member 2)
- CAVIN1 (caveolae associated protein 1)
- SPATS2L (spermatogenesis associated serine rich 2 like)
- PTPRD (protein tyrosine phosphatase receptor type D)
- KIAA1958 (KIAA1958)
- RPL27 (ribosomal protein L27)
- TNFRSF10B (TNF receptor superfamily member 10b)
- RARB (retinoic acid receptor beta)
- RPS27 (ribosomal protein S27)
- DGKD (diacylglycerol kinase delta)
- RPS25 (ribosomal protein S25)
- CSDE1 (cold shock domain containing E1)
- EIF2S2 (eukaryotic translation initiation factor 2 subunit beta)
- CDC42BPA (CDC42 binding protein kinase alpha)

Decreased expression (100):
- GAPDH (glyceraldehyde-3-phosphate dehydrogenase)
- AKAP12 (A-kinase anchoring protein 12)
- EXT1 (exostosin glycosyltransferase 1)
- ACTG1 (actin gamma 1)
- HSP90B1 (heat shock protein 90 beta family member 1)
- PABPC1 (poly(A) binding protein cytoplasmic 1)
- AHNAK (AHNAK nucleoprotein)
- SMURF2 (SMAD specific E3 ubiquitin protein ligase 2)
- HSPA5 (heat shock protein family A (Hsp70) member 5)
- DTNA (dystrobrevin alpha)
- VIM (vimentin)
- SAMD3 (sterile alpha motif domain containing 3)
- NEDD4L (NEDD4 like E3 ubiquitin protein ligase)
- SAMD4A (sterile alpha motif domain containing 4A)
- UBC (ubiquitin C)
- CXCL8 (C-X-C motif chemokine ligand 8)
- PTK2 (protein tyrosine kinase 2)
- SDCCAG8 (SHH signaling and ciliogenesis regulator SDCCAG8)
- NTM (neurotrimin)
- EIF1 (eukaryotic translation initiation factor 1)
- LOC112694756 (uncharaterized LOC112694756)
- ADAMTS6 (ADAM metallopeptidase with thrombospondin type 1 motif 6)
- DOCK4 (dedicator of cytokinesis 4)
- RPL35A (ribosomal protein L35a)
- ZCCHC7 (zinc finger CCHC-type containing 7)
- PHACTR1 (phosphatase and actin regulator 1)
- SRGAP1 (SLIT-ROBO Rho GTPase activating protein 1)
- MYO10 (myosin X)
- KCNQ5 (potassium voltage-gated channel subfamily Q member 5)
- GLS2 (glutaminase 2)
- TM4SF1 (transmembrane 4 L six family member 1)
- NAV3 (neuron navigator 3)
- MAPKAP1 (MAPK associated protein 1)
- RPS27A (ribosomal protein S27a)
- TSC22D2 (TSC22 domain family member 2)
- ASPH (aspartate beta-hydroxylase)
- RAB3GAP1 (RAB3 GTPase activating protein catalytic subunit 1)
- LSAMP (limbic system associated membrane protein)
- HMGA2 (high mobility group AT-hook 2)
- CANX (calnexin)
- MCTP1 (multiple C2 and transmembrane domain containing 1)
- MAP4K4 (mitogen-activated protein kinase kinase kinase kinase 4)
- HNRNPA2B1 (heterogeneous nuclear ribonucleoprotein A2/B1)
- RPL8 (ribosomal protein L8)
- ANTXR2 (ANTXR cell adhesion molecule 2)
- SLC38A2 (solute carrier family 38 member 2)
- ADAM19 (ADAM metallopeptidase domain 19)
- RAD21 (RAD21 cohesin complex component)
- NETO1 (neuropilin and tolloid like 1)
- KIAA1217 (KIAA1217)
- NABP1 (nucleic acid binding protein 1)
- CMSS1 (cms1 ribosomal small subunit homolog)
- JMJD1C (jumonji domain containing 1C)
- CDK6 (cyclin dependent kinase 6)
- PSMD14 (proteasome 26S subunit, non-ATPase 14)
- DSCAM (DS cell adhesion molecule)
- CDK17 (cyclin dependent kinase 17)
- EEF1A1 (eukaryotic translation elongation factor 1 alpha 1)
- TEAD1 (TEA domain transcription factor 1)
- ESM1 (endothelial cell specific molecule 1)
- USP34 (ubiquitin specific peptidase 34)
- RASA2 (RAS p21 protein activator 2)
- DDX5 (DEAD-box helicase 5)
- ZSWIM6 (zinc finger SWIM-type containing 6)
- MAML2 (mastermind like transcriptional coactivator 2)
- ASH1L (ASH1 like histone lysine methyltransferase)
- WDR43 (WD repeat domain 43)
- PPP1CC (protein phosphatase 1 catalytic subunit gamma)
- ZNF207 (zinc finger protein 207)
- RTN4 (reticulon 4)
- EIF3H (eukaryotic translation initiation factor 3 subunit H)
- INTS6 (integrator complex subunit 6)
- POTEF (POTE ankyrin domain family member F)
- EIF4A1 (eukaryotic translation initiation factor 4A1)
- EIF4A2 (eukaryotic translation initiation factor 4A2)
- EEF2 (eukaryotic translation elongation factor 2)
- HDAC9 (histone deacetylase 9)
- PTPRK (protein tyrosine phosphatase receptor type K)
- KYNU (kynureninase)
- RPL4 (ribosomal protein L4)
- PALM2AKAP2 (PALM2 and AKAP2 fusion)
- PARD3 (par-3 family cell polarity regulator)
- YES1 (YES proto-oncogene 1, Src family tyrosine kinase)
- SEPTIN7 (septin 7)
- EIF4G3 (eukaryotic translation initiation factor 4 gamma 3)
- KPNA4 (karyopherin subunit alpha 4)
- LIMS1 (LIM zinc finger domain containing 1)
- BRIP1 (BRCA1 interacting DNA helicase 1)
- HIVEP2 (HIVEP zinc finger 2)
- IARS1 (isoleucyl-tRNA synthetase 1)
- ARPC2 (actin related protein 2/3 complex subunit 2)
- GNB1 (G protein subunit beta 1)
- ZNF638 (zinc finger protein 638)
- EIF3E (eukaryotic translation initiation factor 3 subunit E)
- RSRC2 (arginine and serine rich coiled-coil 2)
- DEK (DEK proto-oncogene)
- RPL34 (ribosomal protein L34)
- ABL2 (ABL proto-oncogene 2, non-receptor tyrosine kinase)
- ZNF804A (zinc finger protein 804A)
- MKLN1 (muskelin 1)
